Set: ABRAXAS2
Organism: Homo sapiens
Source: Harmonizome dataset CM4AI KOLF21J CRISPRi Gene Perturbation Atlas
Set type: gene perturbation
Association: gene-gene perturbation associations by differential expression of gene A following perturbation of gene B
Measurement: gene expression by RNA-seq
abraxas 2, BRISC complex subunit (NCBI Entrez Gene Database, 23172)

Increased expression (242):
HORMAD1, PRAMEF20, SLC28A2, UMODL1, TCP11, SPINK14, PSTK, MPO, HLA-DPA1, TMC2, GRP, PTGFR, ANKRD34A, TRIM77, TOMM20L, RRAD, DUSP10, SKOR1, HBA1, FOXR1, PAX6, HSD3B2, SULT1A4, PLXNB3, CHRNB3,
NMUR2, POPDC2, SGMS2, IL17B, TMEM88, TRAF3IP3, ADAM20, XCR1, SLX1A, A1CF, FOXP3, NLRP9, CACNG3, APOA5, TMEM132C, SPAG6, STAP1, BTBD19, SMCO1, OR5A1, PITX3, AREG, GHRH, DCST1, CD8A,
SLC35G6, SPMIP10, SPATA31C2, TMPRSS7, PROZ, RDH8, WNT16, C10orf53, LY6K, GPR85, VCX3A, SASH3, STX11, VN1R1, PNLIPRP3, EXOC1L, SERTM2, EZHIP, IHO1, H2BW2, DYNLT4, SMIM41, H1-6, SQOR, PTH1R,
GJD2, GJD4, CFHR4, TMEM212, CSNK2A2IP, SLFN11, PLEK, CHRNG, CELF3, CELF6, CABP4, SCGB3A1, GPR6, P2RY2, FOXD1, PIWIL3, PRR18, OR2L2, SLC45A2, TPTE, TLR4, DMBX1, TMEM235, NXPE2, PCDHA7,
NXPH3, TAT, ITGB7, FCRLB, PLA2G12B, AQP4, AQP8, BTNL8, OTOP2, CT55, TRIM7, ERICH3, SHOX2, SOWAHA, CYP2D6, RBBP8NL, KCNK4, LCN9, KLF2, KLHL41, IL19, NUPR1, SEC14L3, P2RX6, RANBP3L,
POU2AF1, CBX8, CLEC4D, IGF2, ADAM7, ADAM2, CCDC42, PRPH, MESP1, KAZALD1, LRRC46, RORC, MEPE, ERP27, PCDHGA2, GOLGA8M, CARNS1, ASAH2, LMX1A, DLG2, CHRM4, FKBP1C, LRRC74B, TEX26, OR14A16,
TMEM86A, PEAK1, LAMP5, PCDHGB7, ERMN, KCNC2, SERPIND1, ADGRF5, ANKRD62, ZNF679, LRCOL1, OR1B1, CTAGE9, TM4SF19, SYCN, FAM151A, AGR3, OSCAR, TDG, PDLIM3, TTLL10, COQ5, CLNS1A, LYPLAL1, FAM171A1,
NELFE, QKI, DGKH, BARX1, SMPDL3A, MYH3, EFNB3, C8orf82, IGIP, DMRT1, CACFD1, TCAIM, TOMM6, MFN1, SCG2, LDAH, SWT1, MORN4, ZSWIM1, MED30, EPGN, SPEF1, MEIS1, TWSG1, MCTP2,
EEF1E1, ZBED8, PTPN13, RIPOR2, DSEL, POLN, FHIP2A, BCL10, ANKS4B, CPLX2, CLMP, NEDD4, FKBP11, RNF14, ALDH4A1, HGH1, MAPK14, C4orf36, CLUH, CD70, PRIM2, HPCAL4, SFXN3, ZNF835, PARP4,
R3HDM1, C8orf48, TEX46, PROB1, GPR183, CACNA1I, ARHGAP21, RELN, SCT, ADCY5, SLC7A6, SCG5, THAP11, PRR15, SF3A1, COMMD10, ARID3B

Decreased expression (124):
ITIH6, BATF2, CHRFAM7A, GNA15, LRPAP1, KCNA6, ZIC4, HAPLN2, C1QL2, PIK3C2G, IL4I1, AQP10, ARSF, CENPK, GPR20, MAGED4, SLC15A5, ECEL1, CD86, FAM167A, FBP2, PARVG, MUC16, CAGE1, ZNF843,
TTLL13, KLK5, TCAP, MLIP, CLEC4A, UPK1A, LCN2, IDE, ABRAXAS2, ANO2, TNFSF13B, GABRA2, ESPL1, MAGOH, CCDC184, H1-5, MMP24, CATSPER4, COX14, SCUBE1, RPS14, MCCC1, FGFR1, DHCR7, LARS1,
PLPP3, EAF2, RTL8B, DTX1, PANX2, MAN2B1, SLC68A1, USB1, MKLN1, LARP4, RNF19B, DCAF15, EIF4G3, PCNX1, PCOLCE2, GAREM1, ZNF614, C2orf80, FBXO15, PAFAH1B1, NUP214, PLCG1, POP5, ASB18, SULT1C4,
APOBEC2, ZFP90, FEN1, NEIL2, ANKRD45, ZNF99, SNRPD2, MINAR2, JADE1, AP1M1, CSMD2, REEP6, BOC, PGM2L1, MAP3K1, A2ML1, TXNIP, H2AC20, AHDC1, ARHGEF37, MPZL1, SIN3A, THUMPD2, CCNA2, EIF4A3,
GNGT1, SPSB2, NIBAN2, GTF3C1, BRWD1, CMKLR2, TRIO, TOGARAM2, POMGNT2, ZNF600, ST3GAL5, PDE3B, FAM78B, PEX19, ZBED8L, STRADA, FBXL2, H2AC13, ATP6V1D, PDS5A, UBQLN4, CPT1A, NIPSNAP2, KLRG2
